Gene set: SR-95639A-3272
Species: Homo sapiens
Database: Harmonizome dataset CMAP Signatures of Differentially Expressed Genes for Small Molecules
Set type: small molecule perturbation
Association: gene-small molecule associations by differential expression of gene following small molecule perturbation
Measurement: gene expression by microarray

Increased expression (95):
- ADH1A (alcohol dehydrogenase 1A (class I), alpha polypeptide)
- ALOX15 (arachidonate 15-lipoxygenase)
- ALOXE3 (arachidonate epidermal lipoxygenase 3)
- APC (APC regulator of Wnt signaling pathway)
- ARL4C (ARF like GTPase 4C)
- ASPH (aspartate beta-hydroxylase)
- ATN1 (atrophin 1)
- BLZF1 (basic leucine zipper nuclear factor 1)
- BMP10 (bone morphogenetic protein 10)
- C1QTNF1 (C1q and TNF related 1)
- CASP2 (caspase 2)
- CBL (Cbl proto-oncogene)
- CD300A (CD300a molecule)
- CDADC1 (cytidine and dCMP deaminase domain containing 1)
- CDKAL1 (CDKAL1 threonylcarbamoyladenosine tRNA methylthiotransferase)
- CFTR (CF transmembrane conductance regulator)
- CIDEB (cell death inducing DFFA like effector b)
- COA1 (cytochrome c oxidase assembly factor 1)
- COL1A1 (collagen type I alpha 1 chain)
- CYRIB (CYFIP related Rac1 interactor B)
- DAPP1 (dual adaptor of phosphotyrosine and 3-phosphoinositides 1)
- DIO2 (iodothyronine deiodinase 2)
- DUSP13B (dual specificity phosphatase 13B)
- EXOSC1 (exosome component 1)
- FSCN1 (fascin actin-bundling protein 1)
- GABRB2 (gamma-aminobutyric acid type A receptor subunit beta2)
- GLYR1 (glyoxylate reductase 1 homolog)
- GOLGA8A (golgin A8 family member A)
- HFE (homeostatic iron regulator)
- HTR4 (5-hydroxytryptamine receptor 4)
- INCENP (inner centromere protein)
- INPP4A (inositol polyphosphate-4-phosphatase type I A)
- JUN (Jun proto-oncogene, AP-1 transcription factor subunit)
- KRT83 (keratin 83)
- LGALS8 (galectin 8)
- LRRC1 (leucine rich repeat containing 1)
- LTBP2 (latent transforming growth factor beta binding protein 2)
- LTBP4 (latent transforming growth factor beta binding protein 4)
- MAOB (monoamine oxidase B)
- MAST2 (microtubule associated serine/threonine kinase 2)
- MC5R (melanocortin 5 receptor)
- MET (MET proto-oncogene, receptor tyrosine kinase)
- MFSD11 (major facilitator superfamily domain containing 11)
- MTCP1 (mature T cell proliferation 1)
- MYL4 (myosin light chain 4)
- NBR2 (neighbor of BRCA1 lncRNA 2)
- NEAT1 (nuclear paraspeckle assembly transcript 1)
- NFRKB (nuclear factor related to kappaB binding protein)
- OR2F1 (olfactory receptor family 2 subfamily F member 1)
- OR7C1 (olfactory receptor family 7 subfamily C member 1)
- PARD6B (par-6 family cell polarity regulator beta)
- PARG (poly(ADP-ribose) glycohydrolase)
- PLPPR1 (phospholipid phosphatase related 1)
- POPDC3 (popeye domain cAMP effector 3)
- PPP4R4 (protein phosphatase 4 regulatory subunit 4)
- PRLH (prolactin releasing hormone)
- PSMB1 (proteasome 20S subunit beta 1)
- PTGIS (prostaglandin I2 synthase)
- PTPN21 (protein tyrosine phosphatase non-receptor type 21)
- RARA (retinoic acid receptor alpha)
- RBM5 (RNA binding motif protein 5)
- RCHY1 (ring finger and CHY zinc finger domain containing 1)
- RIMS2 (regulating synaptic membrane exocytosis 2)
- RPL10L (ribosomal protein L10 like)
- RPS4Y1 (ribosomal protein S4 Y-linked 1)
- RYR1 (ryanodine receptor 1)
- SAFB (scaffold attachment factor B)
- SCAND2P (SCAN domain containing 2 pseudogene)
- SDHB (succinate dehydrogenase complex iron sulfur subunit B)
- SLC25A16 (solute carrier family 25 member 16)
- SLC2A5 (solute carrier family 2 member 5)
- SLC43A3 (solute carrier family 43 member 3)
- SLC7A1 (solute carrier family 7 member 1)
- SMAD1 (SMAD family member 1)
- SMARCA1 (SNF2 related chromatin remodeling ATPase 1)
- SPG21 (SPG21 abhydrolase domain containing, maspardin)
- SPHK2 (sphingosine kinase 2)
- SPON2 (spondin 2)
- SRD5A3 (steroid 5 alpha-reductase 3)
- STYK1 (STY kinase 1)
- SYMPK (symplekin scaffold protein)
- TAP2 (transporter 2, ATP binding cassette subfamily B member)
- TFDP3 (transcription factor Dp family member 3)
- TGM2 (transglutaminase 2)
- TMT1A (thiol methyltransferase 1A)
- TRMU (tRNA mitochondrial 2-thiouridylase)
- TSPYL2 (TSPY like 2)
- UTRN (utrophin)
- VDR (vitamin D receptor)
- WSCD1 (WSC domain sialate O sulfotransferase 1)
- YY2 (YY2 transcription factor)
- ZFHX4 (zinc finger homeobox 4)
- ZNF10 (zinc finger protein 10)
- ZNF154 (zinc finger protein 154)
- ZNF76 (zinc finger protein 76)

Decreased expression (99):
ABLIM3, ACSF2, ACTN4, ADGRG2, AFF4, AMPD2, APLP1, ARID3B, ARL15, ATF7IP2, ATP7B, BCL11B, BCL2L2, BTBD2, C14orf93, CCZ1B, CGREF1, CHST8, CNP, CSF1R, CTNNBIP1, DDX54, DNAAF2, DNMT3A, DYRK3,
DZANK1, ERCC2, EXD3, FAM131A, GADD45G, GNB1L, GNE, GPR27, H2AC18, H2BC4, HSPA1L, HTR1E, IFT140, IGSF1, IL4R, IMPACT, INPPL1, JUNB, KBTBD11, KBTBD4, KCNF1, KIF13B, MACF1, MSX1, MUL1,
MXD3, NDST2, ODAD2, OPN3, OR7E47P, PCDHA6, PEX26, PGBD5, PITX2, PLD2, PLD3, PLEKHA6, PLEKHF1, PODXL2, POLL, POLR3D, PPM1G, PTPRU, RESF1, RIN1, RNPEPL1, ROM1, RPAP2, RPS14P3, SCN1B,
SETD1B, SFXN1, SIX1, SLC25A23, SLC8B1, SMPD2, SOX3, STEEP1, TAF1A, TINF2, TMA16, TNFSF13, TRAPPC11, TRMT2A, TRPV1, URB2, VEGFB, WDR4, WLS, ZBTB44, ZCWPW1, ZFHX3, ZNF227, ZNF701
